Organism: Homo sapiens
Source: Harmonizome dataset NIBR DRUG-seq U2OS MoA Box Gene Expression Profiles
Set type: drug perturbation
Association: gene-drug perturbation associations by differential expression of gene following drug perturbation
Measurement: gene expression by RNA-seq

Increased expression (52):
- KRTAP2-3 (keratin associated protein 2-3)
- LAYN (layilin)
- ATF4 (activating transcription factor 4)
- RACK1 (receptor for activated C kinase 1)
- RPS2 (ribosomal protein S2)
- ABCC9 (ATP binding cassette subfamily C member 9)
- PPIF (peptidylprolyl isomerase F)
- SLC25A21 (solute carrier family 25 member 21)
- DRAP1 (DR1 associated protein 1)
- PABPC4 (poly(A) binding protein cytoplasmic 4)
- CDC42EP1 (CDC42 effector protein 1)
- TARDBP (TAR DNA binding protein)
- RPL13A (ribosomal protein L13a)
- FTL (ferritin light chain)
- DCBLD2 (discoidin, CUB and LCCL domain containing 2)
- MTCH1 (mitochondrial carrier 1)
- EEF2 (eukaryotic translation elongation factor 2)
- PDLIM4 (PDZ and LIM domain 4)
- DNAJB1 (DnaJ heat shock protein family (Hsp40) member B1)
- CCND2 (cyclin D2)
- LRRC59 (leucine rich repeat containing 59)
- TMEM147 (transmembrane protein 147)
- RPS19BP1 (ribosomal protein S19 binding protein 1)
- FLNC (filamin C)
- AP1B1 (adaptor related protein complex 1 subunit beta 1)
- ITM2C (integral membrane protein 2C)
- RRP12 (ribosomal RNA processing 12 homolog)
- TMC8 (transmembrane channel like 8)
- EEF1D (eukaryotic translation elongation factor 1 delta)
- AUP1 (AUP1 lipid droplet regulating VLDL assembly factor)
- YKT6 (YKT6 vesicular SNARE protein)
- PSMD3 (proteasome 26S subunit, non-ATPase 3)
- IGFL2 (IGF like family member 2)
- SLC6A8 (solute carrier family 6 member 8)
- PRELID1 (PRELI domain containing 1)
- TMED3 (transmembrane p24 trafficking protein 3)
- EIF1 (eukaryotic translation initiation factor 1)
- NOP56 (NOP56 ribonucleoprotein)
- PEA15 (proliferation and apoptosis adaptor protein 15)
- ATP6V0C (ATPase H+ transporting V0 subunit c)
- CCNF (cyclin F)
- PPP1R14B (protein phosphatase 1 regulatory inhibitor subunit 14B)
- YBX3 (Y-box binding protein 3)
- EIF3B (eukaryotic translation initiation factor 3 subunit B)
- RPL29 (ribosomal protein L29)
- IMP4 (IMP U3 small nucleolar ribonucleoprotein 4)
- PYCR1 (pyrroline-5-carboxylate reductase 1)
- TRAF1 (TNF receptor associated factor 1)
- NOTCH1 (notch receptor 1)
- PPP1R16A (protein phosphatase 1 regulatory subunit 16A)
- FLNA (filamin A)
- STIP1 (stress induced phosphoprotein 1)

Decreased expression (67):
- CRYAB (crystallin alpha B)
- TPM1 (tropomyosin 1)
- STMN1 (stathmin 1)
- NNMT (nicotinamide N-methyltransferase)
- MT2A (metallothionein 2A)
- HBP1 (HMG-box transcription factor 1)
- IFITM3 (interferon induced transmembrane protein 3)
- FDFT1 (farnesyl-diphosphate farnesyltransferase 1)
- ANXA2 (annexin A2)
- CXCL14 (C-X-C motif chemokine ligand 14)
- NPC2 (NPC intracellular cholesterol transporter 2)
- RRM2 (ribonucleotide reductase regulatory subunit M2)
- COX5B (cytochrome c oxidase subunit 5B)
- DHRS2 (dehydrogenase/reductase 2)
- APOBEC3B (apolipoprotein B mRNA editing enzyme catalytic subunit 3B)
- C12orf57 (chromosome 12 open reading frame 57)
- CALM2 (calmodulin 2)
- TNNT2 (troponin T2, cardiac type)
- SMIM29 (small integral membrane protein 29)
- TSTD1 (thiosulfate sulfurtransferase like domain containing 1)
- SERPINE1 (serpin family E member 1)
- ANAPC11 (anaphase promoting complex subunit 11)
- UBE2C (ubiquitin conjugating enzyme E2 C)
- SRI (sorcin)
- SIVA1 (SIVA1 apoptosis inducing factor)
- TMSB4X (thymosin beta 4 X-linked)
- LONP1 (lon peptidase 1, mitochondrial)
- NDUFA2 (NADH:ubiquinone oxidoreductase subunit A2)
- MAGED1 (MAGE family member D1)
- ROMO1 (reactive oxygen species modulator 1)
- KRT18 (keratin 18)
- CCDC167 (coiled-coil domain containing 167)
- DYNLL1 (dynein light chain LC8-type 1)
- UQCRQ (ubiquinol-cytochrome c reductase complex III subunit VII)
- CITED2 (Cbp/p300 interacting transactivator with ED-rich tail 2)
- SPSB3 (splA/ryanodine receptor domain and SOCS box containing 3)
- IFI27L2 (interferon alpha inducible protein 27 like 2)
- HAPLN1 (hyaluronan and proteoglycan link protein 1)
- PDXK (pyridoxal kinase)
- NDUFS2 (NADH:ubiquinone oxidoreductase core subunit S2)
- MCM6 (minichromosome maintenance complex component 6)
- CCN2 (cellular communication network factor 2)
- ELOB (elongin B)
- MAP3K7CL (MAP3K7 C-terminal like)
- CXXC5 (CXXC finger protein 5)
- SF3B5 (splicing factor 3b subunit 5)
- ALDH6A1 (aldehyde dehydrogenase 6 family member A1)
- FMC1-LUC7L2 (FMC1-LUC7L2 readthrough)
- CCDC80 (coiled-coil domain containing 80)
- COX14 (cytochrome c oxidase assembly factor COX14)
- CREB3L4 (cAMP responsive element binding protein 3 like 4)
- MGST3 (microsomal glutathione S-transferase 3)
- PLAC8 (placenta associated 8)
- CKS1B (CDC28 protein kinase regulatory subunit 1B)
- MYL6 (myosin light chain 6)
- GALNT17 (polypeptide N-acetylgalactosaminyltransferase 17)
- MXD4 (MAX dimerization protein 4)
- COX7C (cytochrome c oxidase subunit 7C)
- ATP5MC1 (ATP synthase membrane subunit c locus 1)
- BEX2 (brain expressed X-linked 2)
- GLRX (glutaredoxin)
- CLPTM1L (CLPTM1 like)
- ABHD14A-ACY1 (ABHD14A-ACY1 readthrough)
- OST4 (oligosaccharyltransferase complex subunit 4, non-catalytic)
- DCTN3 (dynactin subunit 3)
- PSMB1 (proteasome 20S subunit beta 1)
- PSMG2 (proteasome assembly chaperone 2)

Set: AA-27-TF89_1uM
Dose=1uM, 1-(6-((2-((6-Amino-5-nitropyridin-2-yl)amino)ethyl)amino)-2-(2,4-dichlorophenyl)pyridin-3-yl)-4-methylpiperazin-2-one targeting GSK3B (Novartis, 11548266)
Link: https://pubchem.ncbi.nlm.nih.gov/compound/11548266
